Set: GSE137631 Lean-vs-Obese Hs Muscle
Species: Homo sapiens
Database: Enrichr library Diabetes Perturbations GEO 2022
Study: GSE137631
Set type: genes differentially expressed in disease samples or models against controls
Resource: https://appyters.maayanlab.cloud/#/Gene_Expression_T2D_Signatures

Up-regulated or higher (206):
ACOXL, ACTC1, ADAM22, ADAMTS13, ADAMTS19, ADAMTS8, AGMO, AGTRAP, AMPD3, ANG, ANKRD1, ANKUB1, ANXA13, AREG, ARHGDIA, ARL17A, ASTE1, ATF3, ATG16L2, B3GNT6, BEX1, BEX2, BICDL1, BLM, BMP1,
CA4, CABLES1, CAPG, CCDC102B, CCDC120, CCDC136, CCDC150, CCDC38, CDH9, CDHR3, CENPH, CFAP100, CFAP58, CLDN16, CNKSR2, COL11A2, COL13A1, COPG1, CPT1C, CSGALNACT1, CSMD1, CSRP3, CUBN, CYB561, DCX,
DENND6B, DHRS2, DIRAS2, DLK2, DNAJC5G, DNM1, DOLK, DUOX1, EDA2R, EFCC1, EFHB, EIF1AY, EIF4EBP1, ELOVL6, EML2, ENPP2, EPHB6, FABP2, FADS6, FAM124B, FAM177A1, FAM228A, FAM3B, FGF9, FOXI3,
FXYD4, GABBR2, GABRE, GAP43, GBP6, GDPD2, GNL3L, GOLGA6L22, GPR141, GPX8, GRIK1, GRM7, HBEGF, HLA-DQB2, HLA-DRB5, HMGCS2, HPCAL4, HPSE2, IER3, IGFN1, IL12RB2, IL1R2, IL20RA, IL32, IQCH,
KLF17, KLHL34, KRABD2, KRT15, LHFPL5, LPAR3, LPIN3, LPL, LRR1, LRTM3, LURAP1, MAST1, MED19, MICALL2, MMP16, MREG, MT3, MTCL1, MUC20, MUC21, MYBPH, MYH10, MYH15, NALCN, NEB,
NEDD1, NEK2, NFYA, NLGN4Y, NPIPB3, OR51E1, OR51E2, ORC1, P3H3, PACRGL, PANX1, PARP15, PCDHGB7, PDE1C, PHLDA3, PIP5K1A, PKD2L2, PLEKHB1, PNPLA1, POMZP3, POTEH, POU5F1B, PRDM8, PRKACB, PRKCE,
PRLR, PRR5L, PTCHD4, RAB36, RELL2, RHBDL2, RINL, RND3, RNF103-CHMP3, RSPH10B, SACK1A, SACK1H, SARS2, SCGB1D2, SCN11A, SH3RF3, SHROOM3, SIGLEC1, SIGLEC14, SIX6, SLA, SLC25A41, SLC38A1, SLC46A1, SNTG1,
SPRED3, STIL, STX3, SULT1C4, SYNJ2BP-COX16, SYT16, TBX4, TERB2, THBS1, TMEM175, TNFRSF11B, TNFSF9, TNNI3, TNS4, TRPM6, TUBB4A, UFSP1, VNN2, WNT10A, XIRP2, XYLT1, ZC2HC1A, ZNF410, ZNF439, ZNF485,
ZNF497, ZNF578, ZNF695, ZNF763, ZP3, ZSCAN12

Down-regulated or lower (222):
PCDHGC3, PYCR1, PYROXD2, AGTR1, ISG15, KCNJ3, IRX3, MLLT3, SOX11, SOX9, IDI2, FGF23, FREM1, NUP205, G0S2, ZSCAN31, S100B, PLIN1, CNTFR, ZFAND2A, TCFL5, ARMCX2, ATAD3C, C2CD5, EPHA2,
PCDHB5, RPP25, PFKFB4, ANGPTL4, CHST15, CPEB2, KBTBD11, SECTM1, COL21A1, LEP, COL4A6, OAT, CHIC2, STC2, RNF123, ZDHHC12, SPDYE16, FAM184B, BHLHE40, SCML1, FLVCR2, LPAR4, BCL2L1, LOXL4, SLC6A16,
SLPI, NCSTN, B4GALT6, PICK1, AKR1C3, CADM1, ZDHHC11, PLGRKT, MAFF, PLPPR2, LCMT2, SLC10A3, AKR1C2, ROS1, LRP5, LAS1L, IRF2BPL, PPP1R14C, RHOB, RAB12, NCALD, SLC25A25, NR4A1, NPIPB15, TBKBP1,
NKAIN1, ID4, EN2, CMTM6, DMTN, PPP1R1C, HSPB9, SH2D1B, PPARD, RUSC2, TELO2, VASN, HS3ST2, CIB2, TWIST2, SAXO2, CBLN4, EFNA5, RBP4, BTN3A2, SLC12A7, GLYAT, SMYD2, NEUROD1, LPCAT4,
INTS9, RBM14-RBM4, EGF, GMFB, NR4A3, METTL21C, FABP7, SMARCB1, UBD, PTGES3L-AARSD1, KCNE2, SLC2A1, BMPR1B, FOSB, TRIM63, GRB14, STX1B, PLEKHA3, PPIL1, GLRB, GPM6A, ULK3, HIBADH, UBTD1, GLT1D1,
HBG1, SLC5A1, GPATCH3, PIM1, TCF20, DDN, F8A3, PCK1, LIN9, MSX1, MEGF10, SH2D4A, CFAP61, HS1BP3, ZNF302, MRPL39, BBS1, TRAPPC1, RHOXF2B, GSDMC, CHP2, PHACTR1, TAP2, PAQR7, PRRG3,
ALYREF, ELFN1, DCT, TSPYL4, TPPP3, DLL1, EPHX1, CYP4X1, ZFP36, PIK3IP1, CCHCR1, RIDA, MYH1, TMEM54, GNG10, ACTN3, SNCB, KLF10, ARHGAP39, ATXN2L, SPIN2B, SMPDL3A, CITED2, OCRL, RNF144A,
HLA-DRB3, PFDN6, HBA1, MEX3D, HEPACAM, ACOT4, KCNJ2, HBB, NEUROD2, CRTC2, SNCA, TWF2, CRYM, SH3RF2, PRKAG3, GREM2, ALG10, FZD9, TMEM52, FASTKD3, AXL, SLC19A2, MMD, RAPGEF6, HOXB2,
CNNM2, TMEM187, ALAS2, LRRC69, BICC1, NEFM, RASD1, ATRNL1, CIMAP1D, HSPA1B, PKDCC, SCX, TSPAN1, CEBPA, RIIAD1, LY6E, ZPBP2, CALML4, AMY1A, CYP27A1, BCL3, RPS6KA6
